Set: Lassa virus_human_peripheral blood mononuclear cells (PBMC)_GDS5058_microbe:128
Species: Homo sapiens
Database: Enrichr library Microbe Perturbations from GEO
Study: GDS5058
Set type: genes differentially expressed after infection
Resource: http://www.ncbi.nlm.nih.gov/geo/

Up-regulated or higher (331):
REC8, TRIM6-TRIM34, RTP4, SAMHD1, SOCS2, ALKBH6, LAP3, EDN1, KRT10, SPRY2, DNAAF5, IL3RA, RIGI, HAS1, ACER3, LAMP3, IL19, COA3, IFI44L, SLC44A1, NMI, LOC100509683, NPIPB3, CCL2, STAT2,
ADAMDEC1, IGSF6, F3, CARD6, IL1RN, EXOC2, GLRX2, FAM111A, BATF, OPN3, TNFSF10, ALPK2, GMNN, BBS1, SLC7A11, HBEGF, CXCL10, FCRLB, UCKL1, PHACTR2, TCF7L2, PLGLB2, MGC12488, APEH, RAI14,
EMP1, MBLAC2, HS3ST1, FCGR2B, SUCNR1, UMAD1, HSPA1A, RNPEP, XIST, PCTP, LOC102606465, CGAS, IFI44, MVB12A, HPSE, NAGPA, ZFP62, NRP1, PALM2AKAP2, FTO, CEMIP, CXCL1, YES1, INAFM1, LOC653513,
XAF1, ENOSF1, MMP14, ZNF75A, OAS1, OAS3, RNASE1, RAB13, KIAA1671, CTSLP8, SPRED1, DDX60L, CDCP1, NPC1, SLC27A3, YIPF1, BST2, IFIT5, VPS45, ATG4C, SLC38A6, PSMG1, TREX1, MX1, TANC2,
CCDC91, VDR, ELMO1, ARRDC4, ERRFI1, GJB2, MLLT1, USP18, ZNF700, LOC100507375, CLEC5A, MBTPS2, POP5, TNFSF13, GTPBP3, EGR2, CES1, GSAP, CISH, SPP1, EIF2AK2, SLAMF8, SP110, IFI35, IFT88,
DTX3L, C3, TENT5A, IRF2, DNER, LOC100507039, RCAN2, CCL7, MMP1, RAD23A, LXN, SCG5, RNF19B, ITPR2, MYO10, INHBA, DAB2, CH25H, EPSTI1, DIAPH2, SAV1, PROCR, PARP10, LOC283070, HERC5,
IER3, CENPS, ALG8, NDUFV2, TRIB3, ZNF621, PTOV1, IL1A, TCIRG1, TGFA, CXCL3, RHNO1, PID1, CCL22, PRKCA, PSME2, EBNA1BP2, WDFY4, IFIT1, LOC100288294, SEPTIN10, NT5E, SHISA2, AFG3L1P, TM4SF1,
PRSS3, HS6ST1, TFPI2, PRRG2, DDX10, IL4I1, TBC1D22A, MMP9, RNF213, TDRD7, KIAA0930, TSNAX, PPIL1, PLAU, TRADD, DLL1, CMTM8, NOG, SAMD9, DAW1, PSTPIP2, CEP44, IFI6, IL10, CXCL11,
FMNL2, MX2, RPS16P5, MRC1, AKR1C3, VLDLR, WSB2, CHCHD3, RDH13, SPINK1, SHFL, ADK, MITF, DDB2, PPP1R16A, MOB3B, HSPA1B, RSAD2, CTSL, TRIM5, XRCC4, VAMP4, IMPDH1, GGPS1, GCA,
ATG7, LOC100131015, CDH1, RCN1, TRIM41, STING1, PKD2, PLA2G7, TNFSF12-TNFSF13, MIR155HG, P2RY6, LOC731424, IRF7, IL24, INTS3, PMP22, SASH1, COPS7A, PHF11, C15orf40, TRIM22, MRI1, TNFSF15, AHCY, CSTB,
THBS1, GREM1, TRIM14, TECPR1, ZNF880, CD59, SLC75A1, CCL8, F5, IFIT2, TWSG1, PDE4DIP, MLKL, HDHD2, CMPK2, TARBP1, PIP5K1C, MIGA2, SOWAHC, TAP2, LOC729839, ALG6, ATP13A1, IFIT3, LSM6,
AKR1C2, ALDH1A2, CXCL5, IL6, CTSH, DOCK10, ANKRD20A9P, SAMD9L, NELL2, OAS2, PNPT1, GBGT1, TMEM128, RGL1, HTR7, MIAT, BLZF1, ETS2, HSPA6, INTS2, CCNE2, ABI2, AKAP12, HIRA, CD14,
LOC100510692, TMEM158, CAPN3, HTRA1, LOC145474, HLX, ACSL5, C1orf122, TYR, RASA4, MZT1, NUP107, ZNF354C, PARP9, RFC4, CXCL6, PNPLA6, DDX60, TXN, TMEM45B, GALNT6, ISG15, IDO1, PARP12, STK3,
NAPRT, MARCO, MSANTD3, TAF4B, STAT1, CSF2RB

Down-regulated or lower (269):
TRAT1, XCL2, GASK1B, SPIB, INPP5A, RNF103, TKTL1, TNFRSF12A, SDE2, SYN1, PTGES, MTHFD1L, CLEC7A, RHEBL1, SPAG4, MEIS3P1, MT-CO3, LOC100507525, ACOD1, MAN1A1, RBP7, KIF22, RFX1, SPIDR, SNHG10,
TBC1D10C, GPR160, MPEG1, ZBTB6, LOC439911, CD300LB, ITGA2B, ARRDC3, GPAT3, BORCS5, DUSP18, FCGR1CP, PPP1R17, H1-0, TTC7B, IFNG, LGR6, ACAD9, RFLNB, VMP1, ZNF165, SDS, LST1, LY9, ENO2,
GABARAPL1, CSF3R, LOC284014, THAP9-AS1, LOC100507239, DDX3Y, TSC22D3, LOC153577, PPCDC, PNPLA8, HAMP, PPARG, PERP, CTSW, LOC100128868, ACSL3, SGMS2, RGS2, CSTA, SELP, ABCG1, CTH, DNMBP, PEDS1, SLC10A3,
CRTAP, MSRA, TTYH2, SIRPB1, SH3RF1, CRISPLD2, PPM1D, PEX39, G0S2, RASGEF1B, PPP1R14A, CD244, LOC100506761, ITGB2, CHCHD4, DHRS3, ALDH2, SH3BGRL2, HPGD, GRHPR, TOX2, LTA4H, IGFBP3, CD72, H2BC3,
CD302, LRRN3, DGAT2, KLF4, C16orf54, SLC7A5, GOLPH3L, BABAM2-AS1, FAM53C, CDA, SH2D3C, ILF3-DT, SNAI1, CD33, VAMP5, SIGLEC10, ZDHHC20, EPS8, RGPD1, SPIRE1, GUCA1A, SIK1, TGIF2, GPRC5A, FOS,
ENTPD1, CD28, HBP1, VNN1, MYADM, LARGE2, CHN2, H2AC25, SERPINE1, FOXP4, ZFP64, DENND4A, RCOR1, MEIS1, UAP1L1, CX3CR1, TUBB1, MPL, JUP, TKT, GRB14, ALDH3B1, F13A1, H1-10, TRIM58,
TRBV7-8, CLEC1B, H2BC4, IL6R, EZR, C3AR1, VNN2, ZNF581, FASN, KHDRBS3, UBTD1, SULF2, TLR4, IFITM10, HINT2, DENND3, SPATA20, PRKXP1, OVOS2P, PIGK, LOC100506922, MPP7, UBXN7, TREML1, ABTB2,
SLC25A19, KIR2DL5A, PARD6B, LY86, ANXA3, MS4A6A, ENPP2, SNED1, PMAIP1, GPR18, GPCPD1, SNN, SUV39H2, EIF1AY, NR4A1, DHRS9, CYTOR, S100P, ACOT7, LGALS2, SLAMF1, KCTD20, SMAD3, CXXC5, CALHM2,
SLC7A5P2, SH3BP4, ATP6V0E2, CASTOR1, PLEK, ORMDL3, PGM1, P2RY1, GNB5, SLC16A6, CA13, METTL22, CUZD1, CEBPD, FOSB, PRKAG2-AS1, LOC285957, RAB27B, CD79B, HACD4, ATP2B1-AS1, LONRF3, ZDHHC11, DNAJB9, ZKSCAN8,
NLRP3, ARL11, C11orf96, NR4A3, GPX3, CNNM4, CTNNAL1, KLHL21, NIPAL4, CHST7, FCGR1BP, PER2, MARCHF1, AHNAK, XK, KCNJ2, NLRC4, DDAH2, PLBD1, PRSS23, SPIN4, CD1C, DGCR6L, RAP2B, LINC00324,
WASF3, BCAR3, CRIP1, CLC, S1PR5, STK38L, HLA-DMB, CDKN1C, CRIP2, TLR8, TRIP10, RPS4Y1, KDM5B, FAM24B, CRTAM, SLC35E4, ZNF416, P2RY12, FEM1C
